Organism: Homo sapiens
Source: Harmonizome dataset LINCS L1000 CMAP Signatures of Differentially Expressed Genes for Small Molecules
Set type: small molecule perturbation
Association: gene-small molecule associations by differential expression of gene following small molecule perturbation
Measurement: gene expression by L1000 assay

Increased expression (51):
1060P11.3 ANPEP IGKV4-1 CDK14 DDIT4 MICAL2 S100A8 HLA-DQA1 CRYBG1 S100A9 IER5 POSTN FTH1 GAGE3 CD36 TPP1 HLA-DQB1 HEXA CASP1 EPHX1 AKR1C2 LGALS3 COMT SERPINF1 COMP
ANXA1 PRNP CD40 SYNE3 HMOX1 FRY PDLIM1 WARS1 ASPN AKR1C1 LGALS2 RGCC PLBD1 SPP1 BTG2 JAG1 RXRA CYP1B1 HLA-DPA1 CAV1 NIBAN1 TCF7L2 AREG SLC7A7 SERPINA1
MMP7

Decreased expression (49):
- AKR7A2 (aldo-keto reductase family 7 member A2)
- ANXA3 (annexin A3)
- ARMCX6 (armadillo repeat containing X-linked 6)
- BASP1 (brain abundant membrane attached signal protein 1)
- BIRC5 (baculoviral IAP repeat containing 5)
- BUB3 (BUB3 mitotic checkpoint protein)
- BZW1 (basic leucine zipper and W2 domains 1)
- CD81 (CD81 molecule)
- CDC42 (cell division cycle 42)
- CDH2 (cadherin 2)
- COL4A2 (collagen type IV alpha 2 chain)
- CPS1 (carbamoyl-phosphate synthase 1)
- CSRP1 (cysteine and glycine rich protein 1)
- DDX17 (DEAD-box helicase 17)
- DKK1 (dickkopf Wnt signaling pathway inhibitor 1)
- EEF1D (eukaryotic translation elongation factor 1 delta)
- FABP5 (fatty acid binding protein 5)
- FABP7 (fatty acid binding protein 7)
- FGB (fibrinogen beta chain)
- FSTL1 (follistatin like 1)
- G3BP1 (G3BP stress granule assembly factor 1)
- HSPD1 (heat shock protein family D (Hsp60) member 1)
- IDI1 (isopentenyl-diphosphate delta isomerase 1)
- IGFBP3 (insulin like growth factor binding protein 3)
- KAT6A (lysine acetyltransferase 6A)
- MARCKS (myristoylated alanine rich protein kinase C substrate)
- MARCKSL1 (MARCKS like 1)
- NIPSNAP1 (nipsnap homolog 1)
- NME4 (NME/NM23 nucleoside diphosphate kinase 4)
- NREP (neuronal regeneration related protein)
- PAICS (phosphoribosylaminoimidazole carboxylase and phosphoribosylaminoimidazolesuccinocarboxamide synthase)
- PPIF (peptidylprolyl isomerase F)
- PRMT1 (protein arginine methyltransferase 1)
- PSD3 (pleckstrin and Sec7 domain containing 3)
- PTMA (prothymosin alpha)
- PUF60 (poly(U) binding splicing factor 60)
- QDPR (quinoid dihydropteridine reductase)
- RPL27A (ribosomal protein L27a)
- RPL37A (ribosomal protein L37a)
- RPS11 (ribosomal protein S11)
- RUFY3 (RUN and FYVE domain containing 3)
- SET (SET nuclear proto-oncogene)
- TOP2B (DNA topoisomerase II beta)
- TPM1 (tropomyosin 1)
- TUBB (tubulin beta class I)
- TYMS (thymidylate synthetase)
- UBE2C (ubiquitin conjugating enzyme E2 C)
- UBE2S (ubiquitin conjugating enzyme E2 S)
- WTAP (WT1 associated protein)

Gene list: BRD-K17497770_-666_NPC_24.0_h_10.0_um
